Experiment: NFKB2 KD HUMAN GSE50588 CREEDSID GENE 2806 UP
Species: Homo sapiens
Database: ChEA3 benchmark signatures
Content: genes that go up after a single transcription factor is knocked out, knocked down or overexpressed (GEO study)

Genes (333):
A4GALT, ABCA3, ABCG1, ABI3, ABRAXAS1, ACP5, ADAM19, ADGRE1, ADPRS, AFF3, AGK, AKAP13, AKIRIN2, ALAS1, ALDOC, ALK, ALOX5AP, ALPK1, ANKRD22, ANKRD29, ANTXR2, ANXA6, AP1S2, ARHGEF18, ARL6IP5,
ARL8B, ARPC5, ARPP19, ATG2A, ATP6V0A1, BAIAP2L1, BASP1, BATF, BATF3, BCAT1, BCL2L13, BCL3, BHLHE40, BHLHE41, BIK, BIRC3, BLVRA, BMF, CACNA1E, CARD11, CASP1, CBX7, CCL17, CCL22, CCL5,
CCND1, CCR1, CCR6, CCR7, CD1C, CD226, CD44, CD69, CD83, CD96, CDC42EP5, CEP19, CFLAR, CHD4, CHFR, CHI3L2, CIITA, CKB, CLEC16A, CLIP3, CLN5, CMTM6, COL5A1, CTSS, CXCL10,
CXCL8, CXCL9, CXCR4, CXCR5, CXXC5, CYB561A3, CYBRD1, CYP1B1, DDX60, DHCR7, DIAPH1, DOCK10, DPYS, DSG2, DUSP3, EFHD2, EGLN3, EID2B, ELK1, EP400, ERAP2, ERICH3, ERMP1, FAM174B, FBRS,
FBXO6, FCRL4, FCSK, FDPS, FLNA, FLOT2, FOS, FOXA2, FSCN1, FUT8, G6PD, GABARAPL2, GADD45GIP1, GBP1, GCNT3, GLA, GLDC, GM2A, GNA15, GNG11, GNG2, GPKOW, GPR137B, GPSM3, GRAMD1A,
GRN, HAPLN3, HAVCR2, HCST, HERC1, HERC2, HERC6, HES4, HES5, HK1, HLA-DMA, HLA-DMB, HLA-DRB6, HTATIP2, HUWE1, HVCN1, ID2, IDI1, IDO2, IER3, IFI27, IGFLR1, IGSF3, IL13RA1, IL17RD,
IL21R, IL4I1, INSIG1, IRAG2, IRF8, ITGA1, ITPA, ITPR1, KCND2, KCNH6, KDM2B, KHDRBS3, KLK1, LAG3, LAMP3, LCK, LCP1, LGALS3BP, LGALS8, LHX2, LILRB3, LPAR2, LPIN1, LRP10, LRRC74BNL,
LTB, LY96, MAPK13, MARCKSL1, MAST3, MCMDC2, METTL1, MMRN1, MPC1, MRPL15, MRPL19, MS4A7, MSMO1, MTHFD2, MTMR14, MVB12A, MX2, MYD88, MYLIP, NAPSB, NAV2, NCF1C, NCF2, NCF4, NEK6,
NFKBIE, NIM1K, NINJ2, NME7, OAS2, OTULIN, PAQR7, PARD6G, PCED1B, PDCD4, PEA15, PFKFB4, PI4KA, PIK3CA, PIK3CG, PIK3IP1, PILRA, PLA1A, PLA2G4C, PLEKHG1, PLEKHO1, POFUT1, POLR2A, POP4, POU2AF1,
PPME1, PPP1R16B, PRF1, PSMD8, PTDSS1, PTGER4, PTPN6, RAB11FIP1, RAB29, RAB38, RASGRP1, RASGRP3, RGCC, RGS2, RHOA, RIPK2, RNASE6, RNASEH2B, RND3, RNF14, RP2, RPL23, RPS6KA1, RPS6KA4, RRN3,
RSAD2, RSU1, RTCA, RTL9, RXRA, S100A11, SELL, SEMA3E, SERPINA1, SERPINB1, SERPINB10, SH3BGRL3, SH3PXD2A, SHF, SIRPA, SLAMF7, SLC2A1, SLC31A2, SLC35E1, SLC39A11, SLC43A3, SLC45A3, SLC5A6, SLC75A1, SLC8A3,
SMARCA2, SMOX, SNRNP35, SNX10, SNX11, SNX8, SP110, SPATA7, SPRED1, SPRY2, SSTR2, ST3GAL6, STAMBP, STAT3, STAT5A, SUSD1, SUSD6, TESC, TIPE3, TLR7, TM2D3, TMCO1, TNF, TNFRSF18, TNFRSF1B,
TNFRSF9, TNFSF13B, TNFSF4, TNIP1, TNS3, TOM1, TOR3A, TPMT, TPP1, TPRG1L, TUBB2B, TYK2, UNC119, UPP1, USF2, VASP, VCAM1, VGLL4, VPREB3, WDFY4, WNT10A, XCL1, XPNPEP3, XTBD1, YWHAG,
ZNF165, ZNF274, ZNF318, ZNF671, ZNF876P, ZNF91, ZSCAN2, ZSWIM8
